# NCAPH2

Organism: Homo sapiens
Source: Harmonizome dataset CM4AI KOLF21J CRISPRi Gene Perturbation Atlas
Set type: gene perturbation
Association: gene-gene perturbation associations by differential expression of gene A following perturbation of gene B
Measurement: gene expression by RNA-seq

non-SMC condensin II complex, subunit H2. This gene encodes one of the non-SMC subunits of the condensin II complex. This complex plays an essential role in mitotic chromosome assembly. Alternate splicing of this gene results in multiple transcript variants.[provided by RefSeq, May 2010] (NCBI Entrez Gene Database, 29781)

Increased expression (221):
CD1D, GYPB, CA1, TRIM73, C1orf146, LRRC10B, HEPHL1, LRRC63, B3GNT3, DIO3, SLC30A1, ARHGAP36, KCNJ4, SPINK6, ZFP57, UGT1A8, GLYAT, PNMA5, SGPP2, SLC25A45, TMEM191C, TMEM171, TAS2R19, ACOT12, FAM181B,
ADRA1A, PSG11, SLCO1C1, C10orf90, CLCNKA, SYTL3, ZBED6, CETP, GCM2, NELL1, FRMPD2, PF4V1, RNF39, ZNF804A, EPHB3, STAP1, SPDEF, NRSN1, C5orf46, SLC30A4, OR51I2, RERGL, ADGRE3, SPMAP2L, DEPP1,
TSPOAP1, ST6GALNAC2, PNLIPRP2, POM121L2, FOXN4, C20orf202, RSPH4A, PROZ, TENT5C, PLAAT4, CFAP119, LOC114841035, TMSB15C, APP-DT, CPNE8-AS1, LOC124906010, CTXND1, EZHIP, DEUP1, DUSP29, GATA3, CLEC6A, KL, S1PR5, CFAP99,
CAPN14, LBHD1, SLC22A16, SIX3, SIX2, LRRD1, FGF21, CFAP43, NPFF, RGS22, UBE2QL1, RNF183, CNTN6, HNF1B, PCDHGC3, VCX3A, C7, GTSF1, UTS2, DNAJC5G, COX6A2, AMH, NT5DC4, F2RL3, NR5A1,
IP6K3, HSD17B13, CXCR4, C18orf63, RNF112, ERICH4, IGFBP7, UBXN10, PLA1A, MOS, S100Z, HSPA1L, GABRR2, SLC6A12, HCLS1, NIPAL4, TRADD, EVPLL, P2RX2, WFDC8, EGR2, ERICH6B, PTPN22, IL9R, CFAP61,
ANO3, NKX6-2, LRRC43, FNDC5, LRRC24, LAMB4, ACSM4, GSDMA, FZD1, TMIGD2, ACKR1, ADIRF, CDH8, PLGLB2, NUTM2A, CMPK2, RAD9B, CHST5, CELA2B, TCF21, CALML6, CEBPE, C10orf105, DYTN, CPZ,
ZNF837, ZMYND10, PLA2G4D, EVI2A, SRD5A2, HHIPL1, TRMT2A, C6orf52, CBFA2T3, RSPH9, RTN1, GTF2H4, ATP5MK, PMM2, CRYBB1, REV1, RBM20, STX6, APOO, CNEP1R1, APOBEC3F, CD48, PMPCA, POLG, ZSCAN10,
ZNF407, TRAPPC6A, RHOQ, HSPA12B, TIGD6, NICN1, CR2, FAT3, ARMCX6, BANK1, ACP3, TMEM221, ATP2B2, PLCL1, SEC14L2, MAPRE1, ZNF385B, UTRN, TRIM37, ENAH, SPOP, EDNRB, EPB41L2, DCTN5, CARMIL1,
UBQLN2, GLIS3, TMEM267, RAPH1, ZDHHC24, NRF1, ROR1, TMEM135, FTCDNL1, ZNF107, HNRNPA1, PRSS48, MAT2A, RBMS2, ITGA7, PIK3C2A, ZNF432, SALL1, TTC23, ARHGAP22, CCDC117

Decreased expression (104):
ITLN2, CCDC175, YAF2, C7orf25, ZNF524, IL15RA, CERCAM, IRF1, PTPRB, UIMC1, HRH3, COL7A1, C19orf85, REEP1, CPNE5, MMP3, DENND6B, SLC26A4, TTLL2, SLC10A4, GRM6, RFPL2, SLC25A28, NLRP2, GALNT9,
TAL2, CCDC62, ANGPTL7, ZNF816, SULT6B1, MAPK15, MZB1, ZC3H12A, FAM107A, HCFC2, HLA-DOB, LGSN, GJC3, ADPRH, PRRT4, XK, CTU1, CD248, SVEP1, KLF9, CRTAC1, OAS3, BHMT, BNC1, TRIM25,
ZDHHC19, TRAF3IP2, GLI1, ASB6, GAL3ST3, ATP6V1C2, TNK2, ID3, FOXO4, KLC3, UNC5CL, A2M, LGR6, FAM151B, LRP8, UVSSA, HSD17B8, VPS37D, ROBO3, CILP2, ZBED8, COQ6, XPO5, USP37, NCAPH2,
GNL1, SYMPK, TRIM39, GSTM4, RTL10, ITPRID2, TEX10, FAM20B, C19orf53, CALB2, WNT5A, PIK3C2B, CCL2, IL1RAPL1, MNS1, DAB2, RNF170, PRKAG1, PRKCB, RIC8A, MAPK1IP1L, CDC5L, MOCS3, CCM2L, TAC3,
CCNQ, PDGFD, KRT7, TMEM164
